GSE119978,GSE180930 0 V 5 CISPLATIN HUMAN
Homo sapiens, Enrichr library RummaGEO DrugPerturbations 2025

Study: GSE119978, GSE180930
Set type: genes differentially expressed after treatment with a drug or compound
Resource: https://rummageo.com/

Up-regulated or higher (170):
ABCA8, ACVR2B, AIMP1, AK2, ANAPC7, ARID3A, ARL14, ATAD3C, ATF3, ATG12, ATP6V1A, BCL11B, BTBD1, C1orf198, CCDC88B, CCNB1IP1, CD274, CD47, CDK2AP1, CEP41, CFAP68, CGRRF1, CIBAR1, COL6A3, DAPP1,
DCAF13, DCTD, DCX, DECR1, DLGAP3, DNAJB7, DNAJC2, DNMT3A, DPP6, EFNA2, EFNA5, EIF3J, ELL2, ELOA, ELP2, ENO3, EPGN, FBXO28, FHL2, FMO3, FSTL3, G0S2, GFER, GIMAP1, GLIPR1,
GLRX2, GPHRA, HMOX2, HOGA1, HOXC6, HR, IDH3A, IFRD1, IGF2R, IL11, IL23A, IL6ST, INTS12, IRF4, ITGA2, KAT7, KCNJ12, KCNJ15, KHK, KRT81, LCMT2, LDB2, LIMA1, LRRC69, MAP3K14,
MB21D2, MITF, MRPL52, MRPS11, MRPS18A, MRPS18C, MSANTD1, MXD1, MYOG, NCALD, NDUFA12, NDUFB9, NEUROD2, NEXN, NFKBIE, NFXL1, NGRN, NRG1, NUGGC, OPTN, OR1I1, OR2I1, PAQR9, PCDH9, PDCD1LG2,
PDE6G, PINK1, POLE4, POLR3C, PQBP1, PRR29, PSMG1, PTHLH, PTPRS, RAB12, RAB5IF, RABGEF1, RAMACL, RGS10, RHAG, RHOD, RIOK2, RIOK3, RNF215, RPF2, RPL22L1, RPP40, RPS6KA6, RSL1D1, SAR1B,
SCYL3, SERTAD1, SHISA2, SHOX, SHROOM1, SIN3B, SIX3, SLA2, SLAMF7, SLC12A4, SLC38A1, SLC6A15, SMOX, SNAI2, SRPRB, STX18, SUPT20HL2, SZT2, TCIM, TFPI2, TMEM156, TMEM265, TMTC3, TNFAIP8L2-SCNM1, TNFSF13B,
TRAF1, TRIM33, TRIM46, TRMT6, TSC22D1, TTC9B, TXNIP, UBR7, UFSP1, UPP1, UQCR11, VSIR, ZC2HC1C, ZC3H14, ZDHHC11, ZFAND2A, ZNF354A, ZNF473, ZNF530, ZNF593OS

Down-regulated or lower (421):
ABCC3, ACOX3, ACSF3, ACTG1, ADGRF5, AGRN, AJM1, AKNA, ALDH1A3, ANKRD11, ANP32B, ANTKMT, ANXA6, AP5B1, APEX1, APOL1, ARB2A, AREG, ARFRP1, ARHGAP11A, ARHGAP19, ARHGEF39, ARID1A, ARL4C, ARSJ,
ASH1L, ASXL1, ATG10, ATP11A, ATP9B, ATRN, ATXN7L3, ATXN7L3B, AUH, AURKA, B3GALT6, B4GALT5, BABAM2, BAHCC1, BAIAP2, BCAS1, BCAS3, BIRC5, BLACAT1, BOP1, BRD3, BRD9, BRF1, BRPF3, BRSK2,
BST2, C8orf82, CABIN1, CACNA1H, CADPS2, CALN1, CALR, CANT1, CAPN15, CARD9, CCDC146, CCDC24, CCDC85C, CCDC92, CCNB1, CCNB3, CCNF, CDC25B, CDC25C, CDC42BPB, CDCA3, CDCA8, CDK14, CDKN2C, CELSR1,
CENPA, CEP112, CEP89, CFAP410, CHAF1A, CHID1, CHLSN, CHRNE, CLPTM1L, CLYBL, CMTM8, CNKSR3, COBL, COL1A1, COL5A2, COMMD1, CPQ, CREB3L2, CTCF, CTIF, CTRL, CTU2, CYBC1, CYP1B1, DAPK1,
DBNL, DEPTOR, DHFR2, DHRS2, DHRSX, DIPK1B, DIS3L2, DOK6, DPYD, DSPP, DTD1, DUOX1, ECI1, EDF1, EDIL3, EEF1D, EEFSEC, EGLN3, EIF4G3, ENDOD1, ENDOV, EP400, EPHB2, ERC1, EREG,
ERGIC1, ERN2, ESRP1, EXOC4, FAAP100, FAAP20, FAM120C, FAM20C, FAM222B, FASN, FAT1, FBLN1, FBLN2, FCRLB, FDFT1, FER1L5, FITM2, FKBP8, FNDC10, FOXA2, FZD2, FZD7, GABPB2, GALNT10, GALNT6,
GAS2L3, GAS6, GATD1, GET4, GINS1, GJD3, GNA11, GNB1L, GPC6, GPR132, GTF2IRD2B, GTSE1, H1-0, H1-10, H1-2, H2AC20, H2AX, H2BC11, HFE, HLCS, HMGB3, HNRNPA3, HNRNPD, HOATZ, HPCAL1,
HPDL, HSPA5, IER5L, IGFBP3, IL17RD, ILF3, IMMP2L, INCENP, INF2, INHBB, INPP5A, INSIG1, IRX3, ITPRIPL2, JRK, JUND, KCNC3, KCTD5, KDM4B, KIF14, KIFC1, KPNA2, LAMA5, LEMD1, LGALS12,
LMBR1, LMF1, LMNB1, LOC102724560, LPCAT1, LRP5, LRP8, LRPAP1, LRRC14, LRRD1, LTBP1, MACROD1, MAML2, MARCKS, MEGF8, METAP2, METRN, METTL26, MEX3A, MGMT, MID1IP1, MKI67, MLLT1, MMAB, MMP16,
MMP24, MMP24OS, MPND, MRC2, MTA1, MTMR4, MUC5B, MVK, MYO1D, MYO9B, NAT14, NEK6, NELL2, NEURL1B, NKD2, NKX2-1, NKX6-2, NLRP4, NOA1, NR2F1, NRP2, NTRK2, NUDT3, OLFML2B, OPRK1,
OR51E2, PABPC4, PACS2, PAFAH2, PAPPA2, PARD3B, PBXIP1, PCDH11X, PCDH7, PCDHB14, PCDHGA12, PCLO, PCNT, PCYT1B, PDIA3, PDIA4, PEG10, PEMT, PEPD, PFKL, PIGQ, PKMYT1, PKNOX2, PLK1, PODXL2,
POM121C, POTEI, PPP2R3B, PRC1, PRR11, PRRC2C, PSMD7, PSPN, PTMS, PTP4A3, PWWP3A, PYCR3, QTGAL, RAB11FIP3, RAB21, RAB40A, RABL6, RANGAP1, RAPGEF1, RASSF10, RBBP6, RBM12, RBM15, RBM47, RBPMS,
RBSN, RCC2, RCCD1, REPIN1, RHBDD1, RHPN1, RNASE12, RNF26, RNPEPL1, RPL10A, RPL3, RRBP1, RRP7A, RTN4, RUMY2, RXRA, S100A10, SACK1H, SAPCD2, SBK1, SCD, SCFD2, SCG2, SCRIB, SEMA6C,
SEPTIN9, SERHL2, SFPQ, SH3GL1, SKI, SLC16A3, SLC17A5, SLC19A1, SLC25A10, SLC25A21, SLC25A23, SLC25A6, SLC33A2, SLC38A10, SLC7A5, SLCO2A1, SLIT2, SLX9, SMIM1, SMYD3, SON, SOX2, SOX4, SPATS1, SPDYE16,
SPIDR, SQLE, SRCAP, SREBF1, SRSF2, STX4, STX8, SUCLG2, SULF1, SUPT3H, SVEP1, SYNM, TACC3, TAF4, TBC1D16, TBC1D22A, TBC1D5, TBCD, TBL1X, TCAF1, TCF25, TEDC1, TENM3, THSD4, TIGD5,
TIMM22, TKT, TLE4, TLNRD1, TLR5, TMCO4, TMEM129, TMEM169, TMEM250, TMT1A, TMTC4, TOP6BL, TPSG1, TPX2, TRAPPC9, TRIB2, TRIO, TSHR, TSPAN9, TTYH3, TUBA1A, TUBA1C, TUBB, TUBB3, TUBB4B,
TYRP1, UBQLN2, UBTF, UCKL1, UVSSA, VANGL1, VASN, VAV2, VAV3, VEGFA, WEE1, ZBTB12, ZCCHC24, ZFTRAF1, ZIM2, ZMIZ1, ZMYM3, ZNF154, ZNF579, ZNF618, ZNF696
